CPC013 MCF7 6H-s1216-10.0
Homo sapiens, Enrichr library LINCS L1000 Chem Pert

Set type: genes differentially expressed after treatment with a drug or compound
Resource: https://clue.io/

Up-regulated or higher (105):
ADSL, ALDH1A2, TM9SF1, ZMYM6, TFDP2, PPP2R5D, C1orf56, LOC100507009, ADAM17, CPNE6, KRT4, LOX, MPP3, KIF22, PNLIPRP2, LDLRAP1, CTBP2, AURKA, CD55, PHC1, DICER1, DOCK9, MAB21L1, PTMA, ID4,
AGER, IGFALS, KRT5, CUL4B, KARS1, GPRASP3, PWP1, ACAA2, AHCYL2, KLHL27, MAPKBP1, SEC63, KLF4, NR3C2, ADCY9, NR2E3, DIO3, CDKL3, PRPF18, APOBEC3A, HAX1, CLOCK, CRY2, ID3, PTPRC,
ZNF821, RADX, TBC1D1, COLGALT2, ISG20L2, CMTM6, DAPK1, ALDH3A2, AAK1, DTX2, AOX1, LIMCH1, ASMTL, TMEM62, CLN5, PLIN3, RPS16, CPSF7, EDNRB, EID1, NR3C1, CYP1A2, COPZ1, ATP6V0A1, CTRB2,
GSTK1, HUNK, IGF2R, KDM4A, BCKDHB, ECPAS, CYBB, GNB1, IMPG1, NR4A3, UCP3, TGM2, OLFM1, LRTM1, MTCL1, EPS8, KCNA3, ZNF862, SYNRG, ZNF83, KCNQ2, IPPK, ACBD3, PRR16, BRD4,
LIMK2, IDH3G, ITGB3, NR2F6, CFAP68

Down-regulated or lower (227):
AASS, ABCA5, ABCD2, ABLIM1, ACAA1, ACVRL1, ADAM11, ADAM22, ADAMTS7, ADCY10, ADCY2, ADH5, ADORA1, AGRP, AICDA, AIPL1, AKR7A2, AKT3, ALDOC, AMDHD2, ANGPTL2, ANKRD10, ANKRD36BP2, ANPEP, ANXA11,
ANXA5, AOC4P, APLP2, AQP4, ARAP2, ARG2, ARHGAP25, ARHGAP32, ARHGAP35, ARID5B, ARL4D, ARL6IP4, ARRB2, ASB1, ASMT, ASMTL-AS1, ATP2A3, ATP6V0A1, ATP6V1C1, AURKB, AVPR1A, B3GNT1, B4GALT1, BACH1, BASP1,
BBS9, BCL2L1, BCL6, C3, C6orf62, CACNA1I, CALM1, CALU, CAMKK2, CARMIL1, CASKIN2, CASP10, CASP3, CAT, CCHCR1, CCNC, CCND3, CCNT2, CCR2, CD3G, CD6, CD7, CDH15, CENPF, CENPM,
CEP112, CEP83, CHD3, CHD7, CKB, CNIH1, COL8A1, COMT, COPE, COPZ2, CREBBP, CSF3R, CSH1, CTRL, CYLD, CYP20A1, CYP27B1, CYRIA, DAP, DAXX, DCBLD2, DDB2, DDX4, DDX41, DENR,
DEPDC5, DHRS2, DHX34, DHX40, DLEU1, DLG1, DMXL2, DNAAF2, DNAH17, DNAJA3, DNAJC4, DNAL4, DPYSL3, DSC3, DSP, DUS1L, DUS2, ECH1, EDA, EDNRB, EED, EGFR, EIF4A1, ELK4, ERAP1,
ERGIC3, ESR1, EVL, EXO5, FAM13A, FBRS, FBXW12, FCER1G, FCGBP, FDFT1, FFAR3, FKBP8, FLJ42627, FN1, FOXC2, FPR3, FTCD, FUBP3, FUT3, FUT7, GARRE1, GGTLC2, GHITM, GJB1, GNAI3,
GNAL, GNPDA1, GNS, GPHN, GPR161, GRAMD1C, HADHA, HADHB, HAND2, HDGFL3, HEG1, HFE, HIF1AN, HLA-B, HLA-E, HOPX, HROB, HSPH1, ICAM1, IGHM, IPO13, ISOC1, JADE2, JMJD6, KAT6A,
KIF5C, KLF9, KLHL21, KRT8P12, KXD1, LARP7, LIPA, MAP2K5, MATR3, METRN, MNAT1, MYL9, MYO10, MYRF, NALF2, NNT, NOSIP, NUP93, OSGIN1, OXA1L, PCM1, PHGDH, PRDX6, PRKCQ, PSMA7,
PSMC6, PSMD2, PSPH, PTK2B, PVRIG, RAB3GAP1, RAC2, REG1CP, RFC2, RPN1, SFN, SKIC2, SLC19A4P, SLC25A14, SMNDC1, SORBS3, SPAG7, STAT3, STAT5B, TMCO1, TMEM97, TP53BP1, TRMT5, TSR3, USP14,
XPNPEP1, ZNF586
